# Salicylic acid_SK-MEL-2

Organism: Homo sapiens
Source: Harmonizome dataset Tahoe Therapeutics Tahoe 100M Perturbation Atlas
Set type: drug perturbation
Association: gene-drug perturbation associations by differential expression of gene following drug perturbation
Measurement: gene expression by RNA-seq

Salicylic acid perturbation in SK-MEL-2 cell line (Tahoe Therapeutics)

Increased expression (100):
FNDC3B, PFKFB4, NAV2, RERE, SPTBN1, FLNB, NLGN1, ASPH, SMAD3, PPFIBP1, ATXN1, CHST11, GALNT2, AGAP1, DIP2C, FMNL2, MSI2, HIVEP2, PITPNC1, CFAP20DC, SERPINA3, SIPA1L1, IGF1R, ABTB2, UBR5,
SEPTIN9, ITGA3, HNRNPA2B1, RNF213, CABIN1, DST, NOTCH2, PTK2, LPP, TGFA, PRELID2, HDAC4, OGA, CDH13, CTBP2, MDGA2, ICAM1, IGF2BP2, RAPGEF6, ZSWIM6, BBX, NRG3, EFCAB13, LINGO2, TMTC2,
NAV1, TBL1XR1, PFKP, IGFBP3, MAGI3, MYH9, FGGY, PHF21A, LRMDA, MACF1, AKT3, NDRG1, MAML3, SPAG9, EXT1, ARID1B, ZNF638, PIK3R3, FLNA, CORO1C, PLEC, AHNAK, RAPGEF2, PDE4D, MBNL1,
CTNNA1, MSN, BNIP3L, MAP4K4, GBE1, MED13L, CADM1, SMG1, HSP90AA1, ANGPTL4, ZMIZ1, EYA1, ACTN4, TEAD1, NHSL1, CA8, NRP2, ROBO1, CXCL8, ANO6, SERPINE1, PLOD2, RAD51B, EFNA5, PPP6R3

Decreased expression (100):
- FMN1 (formin 1)
- HSPA5 (heat shock protein family A (Hsp70) member 5)
- IMMP2L (inner mitochondrial membrane peptidase subunit 2)
- SERPINE2 (serpin family E member 2)
- HSP90B1 (heat shock protein 90 beta family member 1)
- PABPC1 (poly(A) binding protein cytoplasmic 1)
- FRMD4A (FERM domain containing 4A)
- RPS3 (ribosomal protein S3)
- VIM (vimentin)
- GAPDH (glyceraldehyde-3-phosphate dehydrogenase)
- TXNRD1 (thioredoxin reductase 1)
- AKAP12 (A-kinase anchoring protein 12)
- RPS6 (ribosomal protein S6)
- GOLGA4 (golgin A4)
- LSAMP (limbic system associated membrane protein)
- IL1RAPL1 (interleukin 1 receptor accessory protein like 1)
- FRMD5 (FERM domain containing 5)
- EIF1 (eukaryotic translation initiation factor 1)
- RPS13 (ribosomal protein S13)
- RPL35A (ribosomal protein L35a)
- TAX1BP1 (Tax1 binding protein 1)
- TPT1 (tumor protein, translationally-controlled 1)
- HDAC9 (histone deacetylase 9)
- KPNB1 (karyopherin subunit beta 1)
- SNU13 (small nuclear ribonucleoprotein 13)
- RABGEF1 (RAB guanine nucleotide exchange factor 1)
- MAP1LC3B (microtubule associated protein 1 light chain 3 beta)
- RPL11 (ribosomal protein L11)
- MARCHF1 (membrane associated ring-CH-type finger 1)
- GARS1 (glycyl-tRNA synthetase 1)
- RPL36A (ribosomal protein L36a)
- RPLP1 (ribosomal protein lateral stalk subunit P1)
- RPS12 (ribosomal protein S12)
- RPL34 (ribosomal protein L34)
- RPL12 (ribosomal protein L12)
- PDIA3 (protein disulfide isomerase family A member 3)
- ZFAND6 (zinc finger AN1-type containing 6)
- KAZN (kazrin, periplakin interacting protein)
- ABL2 (ABL proto-oncogene 2, non-receptor tyrosine kinase)
- RPS24 (ribosomal protein S24)
- RPL31 (ribosomal protein L31)
- RACK1 (receptor for activated C kinase 1)
- RPL37 (ribosomal protein L37)
- RPS23 (ribosomal protein S23)
- RPL37A (ribosomal protein L37a)
- DCBLD2 (discoidin, CUB and LCCL domain containing 2)
- PCLO (piccolo presynaptic cytomatrix protein)
- RPS27A (ribosomal protein S27a)
- RPS14 (ribosomal protein S14)
- ACTG1 (actin gamma 1)
- TMEM87A (transmembrane protein 87A)
- RPLP0 (ribosomal protein lateral stalk subunit P0)
- ARL6IP1 (ARL6 interacting reticulophagy regulator 1)
- ZFYVE16 (zinc finger FYVE-type containing 16)
- RPL32 (ribosomal protein L32)
- ANKFN1 (ankyrin repeat and fibronectin type III domain containing 1)
- RNF24 (ring finger protein 24)
- RTN4 (reticulon 4)
- CD55 (CD55 molecule (Cromer blood group))
- FTL (ferritin light chain)
- RPS27 (ribosomal protein S27)
- RALA (RAS like proto-oncogene A)
- CAPZA1 (capping actin protein of muscle Z-line subunit alpha 1)
- RPS21 (ribosomal protein S21)
- SNX9 (sorting nexin 9)
- RPLP2 (ribosomal protein lateral stalk subunit P2)
- TRIQK (triple QxxK/R motif containing)
- DNAJC2 (DnaJ heat shock protein family (Hsp40) member C2)
- PEX5L (peroxisomal biogenesis factor 5 like)
- HIF1A (hypoxia inducible factor 1 subunit alpha)
- HM13 (histocompatibility minor 13)
- THOC2 (THO complex subunit 2)
- TPI1 (triosephosphate isomerase 1)
- ERC2 (ELKS/RAB6-interacting/CAST family member 2)
- VDAC1 (voltage dependent anion channel 1)
- ZC3H12B (zinc finger CCCH-type containing 12B)
- RPL35 (ribosomal protein L35)
- CNBP (CCHC-type zinc finger nucleic acid binding protein)
- RPL4 (ribosomal protein L4)
- FILIP1 (filamin A interacting protein 1)
- FSTL5 (follistatin like 5)
- COA1 (cytochrome c oxidase assembly factor 1)
- FBXO28 (F-box protein 28)
- TNNC1 (troponin C1, slow skeletal and cardiac type)
- IARS1 (isoleucyl-tRNA synthetase 1)
- GNAI3 (G protein subunit alpha i3)
- RPL9 (ribosomal protein L9)
- FBXL2 (F-box and leucine rich repeat protein 2)
- RPL23 (ribosomal protein L23)
- RPS8 (ribosomal protein S8)
- RPL27 (ribosomal protein L27)
- EIF3H (eukaryotic translation initiation factor 3 subunit H)
- PEA15 (proliferation and apoptosis adaptor protein 15)
- RHOA (ras homolog family member A)
- ACTR2 (actin related protein 2)
- ERBIN (erbb2 interacting protein)
- DNAH14 (dynein axonemal heavy chain 14)
- ACBD6 (acyl-CoA binding domain containing 6)
- SCD (stearoyl-CoA desaturase)
- ANKRD28 (ankyrin repeat domain 28)
